Organism: Homo sapiens
Source: Harmonizome dataset CMAP Signatures of Differentially Expressed Genes for Small Molecules
Set type: small molecule perturbation
Association: gene-small molecule associations by differential expression of gene following small molecule perturbation
Measurement: gene expression by microarray

Increased expression (99):
ADRA1D, AFAP1, AK1, ALS2CL, AMBRA1, AMPD3, AP3S2, APOL6, ARAP1, ARAP2, ATP11A, BOLA1, BRF1, BSPRY, CABIN1, CCP110, CDK3, CEMIP, CHAT, CREB5, CST1, DGKE, DGKQ, DNPEP, DXO,
DYRK2, DZANK1, FGFR4, FHIP2B, FLJ21369, FOSL2, FUZ, FZR1, GGA2, GK, GPR137, GPRASP3, GSTA1, H6PD, HDGFL3, HR, HYAL3, IFIH1, ITGB4, ITPKC, KCNC1, KDM5C, KLF13, KLHL25, LYL1,
LYVE1, MAPK7, MAPT, MECP2, MED16, MFN2, MICAL3, MOXD1, MPP3, MRTFA, MYL4, NAG18, NFKB2, NUMA1, PAIP2B, PDE4B, PDGFRA, PHKA2, PLD1, PMS2P2, POLR2J4, PPP5C, RABEP2, RCHY1, RNF126P1,
RUNX3, SCARA3, SCIN, SH2D3A, SLC12A4, SLC25A16, SLC9A5, SMG7, SPATA1, SPINK5, SSH3, STRN, SUGP1, SULT1A2, TAF6L, TBXAS1, TCP11, TELO2, TH, TMEM8B, USP20, UTP18, WDR4, ZNF571

Decreased expression (100):
- AAAS (aladin WD repeat nucleoporin)
- ACTG2 (actin gamma 2, smooth muscle)
- ADAMTSL3 (ADAMTS like 3)
- ADGRF1 (adhesion G protein-coupled receptor F1)
- ANOS1 (anosmin 1)
- ANXA10 (annexin A10)
- ARMC6 (armadillo repeat containing 6)
- ASB13 (ankyrin repeat and SOCS box containing 13)
- BAHD1 (bromo adjacent homology domain containing 1)
- BCL2L2 (BCL2 like 2)
- BIRC3 (baculoviral IAP repeat containing 3)
- BLOC1S1 (biogenesis of lysosomal organelles complex 1 subunit 1)
- C3orf52 (chromosome 3 open reading frame 52)
- CCNA1 (cyclin A1)
- CEMIP2 (cell migration inducing hyaluronidase 2)
- CLDN7 (claudin 7)
- CRIP1 (cysteine rich protein 1)
- DHRS11 (dehydrogenase/reductase 11)
- DRC8 (dynein regulatory complex subunit 8)
- EIPR1 (EARP complex and GARP complex interacting protein 1)
- ERMAP (erythroblast membrane associated protein (Scianna blood group))
- F8 (coagulation factor VIII)
- FAM114A2 (family with sequence similarity 114 member A2)
- FAM131A (family with sequence similarity 131 member A)
- FGD1 (FYVE, RhoGEF and PH domain containing 1)
- FHOD1 (formin homology 2 domain containing 1)
- GHR (growth hormone receptor)
- GRHL2 (grainyhead like transcription factor 2)
- GRWD1 (glutamate rich WD repeat containing 1)
- GTF2A1 (general transcription factor IIA subunit 1)
- HDAC9 (histone deacetylase 9)
- HIRA (histone cell cycle regulator)
- INCENP (inner centromere protein)
- INPP5E (inositol polyphosphate-5-phosphatase E)
- INTS14 (integrator complex subunit 14)
- KATNBL1 (katanin regulatory subunit B1 like 1)
- KIF20B (kinesin family member 20B)
- MAP3K14 (mitogen-activated protein kinase kinase kinase 14)
- MAP4K2 (mitogen-activated protein kinase kinase kinase kinase 2)
- MAST3 (microtubule associated serine/threonine kinase 3)
- METTL1 (methyltransferase 1, tRNA methylguanosine)
- MID1IP1 (MID1 interacting protein 1)
- MMP13 (matrix metallopeptidase 13)
- MNX1 (motor neuron and pancreas homeobox 1)
- MTRF1 (mitochondrial translation release factor 1)
- NCBP3 (nuclear cap binding subunit 3)
- NDUFAF7 (NADH:ubiquinone oxidoreductase complex assembly factor 7)
- NMB (neuromedin B)
- NPY1R (neuropeptide Y receptor Y1)
- NR3C2 (nuclear receptor subfamily 3 group C member 2)
- OPA3 (outer mitochondrial membrane lipid metabolism regulator OPA3)
- PACSIN3 (protein kinase C and casein kinase substrate in neurons 3)
- PALMD (palmdelphin)
- PARD6A (par-6 family cell polarity regulator alpha)
- PCOLCE2 (procollagen C-endopeptidase enhancer 2)
- PDK1 (pyruvate dehydrogenase kinase 1)
- PDZD2 (PDZ domain containing 2)
- POLH (DNA polymerase eta)
- POLR1B (RNA polymerase I subunit B)
- PPP1R9A (protein phosphatase 1 regulatory subunit 9A)
- PPP4R3B (protein phosphatase 4 regulatory subunit 3B)
- RPP25 (ribonuclease P/MRP subunit p25)
- SCML2 (Scm polycomb group protein like 2)
- SETD6 (SET domain containing 6, protein lysine methyltransferase)
- SIX1 (SIX homeobox 1)
- SLC25A22 (solute carrier family 25 member 22)
- SLC26A6 (solute carrier family 26 member 6)
- SLC8B1 (solute carrier family 8 member B1)
- SMG1 (SMG1 nonsense mediated mRNA decay associated PI3K related kinase)
- SOX12 (SRY-box transcription factor 12)
- SPAG4 (sperm associated antigen 4)
- SRPX (sushi repeat containing protein X-linked)
- STBD1 (starch binding domain 1)
- STK16 (serine/threonine kinase 16)
- STK25 (serine/threonine kinase 25)
- TAF15 (TATA-box binding protein associated factor 15)
- TEAD3 (TEA domain transcription factor 3)
- TGFB3 (transforming growth factor beta 3)
- THOC6 (THO complex subunit 6)
- TMEM209 (transmembrane protein 209)
- TMEM242 (transmembrane protein 242)
- TMEM268 (transmembrane protein 268)
- TRAF6 (TNF receptor associated factor 6)
- TRMT1L (tRNA methyltransferase 1L)
- TSKU (tsukushi, small leucine rich proteoglycan)
- TSPYL2 (TSPY like 2)
- TULP4 (TUB like protein 4)
- ULK1 (unc-51 like autophagy activating kinase 1)
- USP5 (ubiquitin specific peptidase 5)
- VPS33A (VPS33A core subunit of CORVET and HOPS complexes)
- WDR76 (WD repeat domain 76)
- XPNPEP3 (X-prolyl aminopeptidase 3)
- ZMYM3 (zinc finger MYM-type containing 3)
- ZNF227 (zinc finger protein 227)
- ZNF426 (zinc finger protein 426)
- ZNF551 (zinc finger protein 551)
- ZNF552 (zinc finger protein 552)
- ZNF696 (zinc finger protein 696)
- ZNF721 (zinc finger protein 721)
- ZNF84 (zinc finger protein 84)

Gene set: naproxen-7146
